Organism: Homo sapiens
Source: Harmonizome dataset LINCS L1000 CMAP Signatures of Differentially Expressed Genes for Small Molecules
Set type: small molecule perturbation
Association: gene-small molecule associations by differential expression of gene following small molecule perturbation
Measurement: gene expression by L1000 assay

Increased expression (116):
HLA-G DUSP5 NR4A1 DUSP4 SPRY4 DHCR24 BHLHE40 GULP1 KDM3A HES1 KCNMA1 SIK1 PI4KA STC1 GREM1 DDIT3 CCND1 FOS EGR1 ATP2B1 ACBD3 EGR2 ADAMTS1 DHCR7 TIPARP
ATP1B1 CCN1 PPM1B NR4A3 NPY1R GSTP1 MAN1A1 CXCR4 HMGCR CORO1C CFB INSIG1 PSAP MED13L PELI1 NR4A2 ANKRD10 NEU1 HLA-B DDR1 AZGP1 1060P11.3 HMGCS1 TUSC3 DSP
SPRY1 IRS2 HBEGF HERPUD1 CCN2 MSMO1 IFITM1 RAD9A SPRED2 NFIL3 THBS2 SST EGR3 EREG PRAME DDIT4 AXIN1 IER2 CYP51A1 ZFP36L1 H1-0 CRIP2 KLF6 JUNB DUSP2
MAFF SCD OSBPL10 SCG5 SQLE TMPRSS3 IER3 FLNA LIF EPCAM RAB11FIP1 SOX9 GPC4 PPP1R15A PER1 IFIT1 OAT AREG GEM CREM FASN TUFT1 FOSB MYC ALB
GPNMB RBP4 JUND CXADR BSG MCL1 TSC22D1 DUSP1 LDLR LAMP1 H2BC21 ATF3 RGS2 APOA1 ARPP19 PTP4A1

Decreased expression (48):
APPBP2, AQP4, ARHGEF6, ASPM, AUTS2, BLCAP, BRCA1, CDC20, CENPE, CSF2RB, DHRS2, DLGAP5, EED, EIF5, EZH2, GATA2, GCLM, H2AX, H4C3, HMMR, HMOX1, HSPB8, IGHD, IGLJ3, KIF14,
KRT15, MAN1C1, MAT2A, MCAM, METTL3, NCAPG, NRIP1, PDCD2, PEA15, PEX11A, PMM2, POLE2, POLG2, SKP2, SPDL1, SRSF7, TBP, TCF4, TLR4, TRMT13, TSEN2, WASHC4, ZNF302

Set: BRD-K14618467_-666_MCF7_6.0_h_10.0_um
